Idelalisib
Homo sapiens, Enrichr library LINCS L1000 Chem Pert Consensus Sigs

Set type: genes differentially expressed after treatment with a drug or compound
Resource: https://maayanlab.cloud/sigcom-lincs/#/Download

Up-regulated or higher (247):
USP7, PTCH1, AURKB, PALMD, KRT1, ATP8A1, EFR3A, PLA2G2A, SCGB1A1, ATP9A, BRIX1, AKAP12, SFTPB, RIMBP2, KRT23, EDN3, SFTPA2, PITX1, CLU, KRT7, FBL, ZNF22, SERPINB9, EFNA5, PIEZO2,
CHI3L1, DHFR, LY6E, LGR5, GPR37, GABRE, DUT, PRPF19, ZIC1, SUB1, TOP2A, CST7, TUBB, GABRP, SCGB2A2, SLPI, LAMA4, TRIP13, EIF4H, IFITM2, RPL10, SNAP25, MUC5B, SIGLEC1, MEOX2,
SFRP1, HOXB6, SPARCL1, TNFSF10, WT1, CDC42EP4, DDAH1, TUBB6, MAB21L1, NDRG2, VSNL1, SUV39H1, NKG7, C3, CX3CR1, MYO5C, TGM2, DLK1, NDRG4, RFTN1, SCGB2A1, TUBB3, IGFBP2, FIS1, TARBP1,
ATP6V0E2, C1QA, PLAC8, CAPNS1, HPGD, TFF3, KLK10, OXTR, MCM3, FABP7, GOLGA8H, LMNB1, POLE2, SEZ6L2, LRIG1, ADAM28, GRIA2, KANK1, YWHAH, APOD, CST1, GSTA4, FGF9, HMG20B, MTUS1,
ICMT, ECHDC2, MPPED2, NEFM, SKP2, KIF20A, MLPH, PAXIP1, CDC20, ALDH1A1, SERPINB3, SLC1A3, ASS1, CALB2, CCDC86, PUS7, ACTG2, ANP32E, GNAS, C1QB, IGFBP4, STAP1, SPP1, ACACA, TSEN2,
EML3, RBFOX2, STMN2, MGP, PDZD2, MEIS1, SCEL, OXA1L, ELAVL4, BTBD3, RPRD2, CALR, COLEC12, PRMT1, GPATCH8, CLASP2, F3, CCR1, TCF4, ABLIM1, TGFBR3, SFTPC, MACF1, PCLAF, CD81,
SOX11, CXCL10, PACSIN3, COL4A5, GNLY, ALOX5AP, TLR4, EPHB2, GANAB, MEX3D, SPON1, RTN1, KCND3, SPRY1, FMOD, HBD, NAV3, CP, KLRK1, LDOC1, DST, IRAK1, CTSG, SNTB1, NCALD,
SCGB1D2, BCHE, DKC1, KLK11, TUBB4B, CHGB, LRRN3, PDAP1, HOPX, MUC16, MYBPC1, IL20RA, CD163, PUF60, GZMA, LMNB2, ITGAM, DPYD, RNASE1, ARHGDIB, NES, DROSHA, PTGDS, FAM3C, TMEM176B,
IFITM3, ALG13, ACSL1, MYC, PLK1, PYCR1, MKNK1, MSRA, HSPA8, NDUFA3, ANP32A, CD14, ANOS1, A2M, KLK6, PMP22, EPHB3, STMN4, PRC1, BACH2, REXO2, SOBP, NNT, CST6, ALDH1A3,
LTF, CALML5, PON3, LIMCH1, TLE4, AQP4, PRF1, NDUFS2, AHNAK2, HSPA2, BIRC5, ADORA2B, NT5DC2, GAL, FASN, NDP, TYMS, NFATC3, ABCA8, PLPP2, CREB3L1, LGALS1

Down-regulated or lower (242):
MAFB, AKIRIN1, SLC30A1, NAAA, COQ10B, PRKCQ, BTG3, PMAIP1, AKR1C3, CPVL, RPS27L, THY1, ZNF217, ENPP1, CSGALNACT2, DVL3, G0S2, UBFD1, PDCD10, ATP6V0B, MAF, SQSTM1, ATP6V1C1, RGS1, CYP1B1,
GPX2, YWHAZ, TIGAR, UBE2B, GLIPR1, MAGED2, CHST15, TMEM106B, PLSCR1, AKR1C1, PLVAP, MYO1B, BCAS2, SERPINE1, S100P, PAK2, ZMAT3, PPP1R3C, CEBPG, CTSZ, DHCR24, SAR1B, CHAC1, SEC31A, TDP2,
PNMA1, HSPA13, SH3BP5, CYCS, FBXL12, PDCD4, NAT1, ABCC5, CYB5R1, DLX2, DSG2, REG1A, CDKN1A, GAS6, SAT1, MAN1A1, HSPA1A, NR4A1, TMEM47, SERINC1, NEU1, ASAH1, ATP6V1G1, ZBTB18, PDP1,
ACVR1, MT1F, FABP1, AZIN1, BTG2, FZD6, MRS2, TPK1, AVPI1, CEACAM6, F2RL1, FST, STEAP1, ADIRF, TBC1D15, PBLD, PCK2, CLDN1, TES, SEC23A, ID3, ID1, RAP2A, CTBS, TSC22D3,
IGFBP5, UPP1, COL11A1, SLC35A3, HMOX1, GDF15, ATF3, WBP1L, LAMTOR3, IL6ST, FGFR3, TNFRSF14, ANPEP, MAP1LC3B, CAV2, GEM, AKR1C2, PTTG1IP, PIPOX, POGLUT2, HERPUD1, ID4, VAT1, CCDC90B, AREG,
ALDOB, PHF1, THBD, NR1D2, WIPI1, RAP1B, RTN4, FOSB, HAT1, DNAJC15, ODC1, SLC19A2, GUK1, SPATA2L, PPP2CB, YPEL5, ANXA5, IL7R, SERINC5, TNFAIP6, DDIT3, GREM1, CHIC2, IRF7, IPO13,
CCNG2, SQOR, HEPH, CREB1, DNAJB4, RAB32, BBIP1, KRT20, MN1, TNFRSF10B, NPY1R, CCNH, CTH, EGR1, SDC4, TBC1D9, BIRC3, MGAT4B, PLPBP, ATP2A3, APOLD1, DYNLT3, SLC1A1, ZNF165, NMRK1,
TMEM38B, KYNU, IFT20, DUSP3, SC5D, CYFIP2, SURF1, RAB11FIP1, ACAT2, SLC35E3, CHD1, IER5, ACKR3, ABHD4, BIRC2, FEZ1, NGRN, GSTM3, BEX4, CHMP4A, NPC1, RDH14, MSMO1, DDIT4, RAB21,
DAXX, INSIG1, DENND1A, ARL6IP1, RC3H2, CXCL8, JOSD1, PHKG2, SLC3A2, OSTM1, UGCG, SNRPD3, ADD3, CYP51A1, QPCT, REEP5, LY96, S100A10, COMP, NAXD, MGAM, SKAP2, REG1B, SH3TC1, TOB1,
CCL20, EAPP, PLSCR3, LST1, ATP2B1, RRAGC, TEX30, CRISPLD2, CNBP, JUN, ARG2, WTAP, EDEM1, CPE, PAQR3, GOT1, EVI2A
